Organism: Homo sapiens
Source: Harmonizome dataset LINCS L1000 CMAP Signatures of Differentially Expressed Genes for Small Molecules
Set type: small molecule perturbation
Association: gene-small molecule associations by differential expression of gene following small molecule perturbation
Measurement: gene expression by L1000 assay

Increased expression (59):
1060P11.3, ACTG2, ADH1B, ADM, ALDOB, AQP1, ASMTL, ATF3, BAG3, BLNK, CD52, CES2, CFD, CIAO3, CLU, CPE, CSRP2, CYFIP2, CYP1B1, DDIT4, DST, DUSP1, EDEM1, EDN3, EFEMP1,
EMP1, EPAS1, FHL1, FKBP5, GNAS, H1-2, HMGCS1, IGF2BP3, KCNJ16, MBOAT7, MYH11, NT5E, PDGFA, PSMD2, PTPRO, PXDN, REG1A, RUBCNL, SCGB1D2, SFRP1, SHC1, SLC38A1, SLC7A5, SYNM, TCF4,
TFPI, TNNT1, TRIB3, TSC22D3, TSPAN5, TUBB2A, VTCN1, VWF, ZW10

Decreased expression (43):
AK4, AKAP11, BST2, CCDC86, CCT2, CXCL1, CYCS, DNAJC12, ELAVL1, ENTR1, EPHX1, G3BP1, IGL, IVNS1ABP, KLK11, LUM, M6PR, MACIR, MARCKSL1, MLPH, MYC, NIP7, NOP16, NQO1, PAFAH1B3,
PEG3, PLAC8, PPAT, RNF167, S100A12, SLC19A2, SLC39A4, SMS, SNAPC1, SORL1, SOX9, SRSF7, STEAP1, SUCLG2, TNFSF13, TRIB2, TSEN2, TSPAN8

Set: BRD-K62965247_Tipifarnib-P2_THP1_6.0_h_10.0_um
